Silenced gene: DYNC2I1
Species: Homo sapiens
Database: CM4AI KOLF21J CRISPRi Gene Perturbation Atlas, Harmonizome

Up-regulated genes (228):
CDCP2 RNF128 CCN5 H2AC1 CLK2 FAM131C RNF222 POLR1C SBNO1 NR1I2 GRAPL SEZ6L H2BC5 PAX6 TCP11L1 SYCP2 GRIK2 ABLIM3 COL20A1 SPAM1 EFCAB12 AQP10 ZFP36 FAM91A1 HYCC2
FGD2 HLF GPR22 CDK5 CRLF2 ADGRG7 CXCR4 FAM47E GPR83 THTPA CHRDL2 CYSLTR1 ALDH8A1 APOBEC1 ASNS TAS2R13 KASH5 PPP1R2C CRYBG3 CYP2A13 PLK5 SPACDR SLC25A45 ADAMTS7 SNX31
PRDM7 FAM43B LRFN3 FRK SPACA5 EFCC1 NPIPB8 SOX30 ZNF684 TNMD RANGRF EPN3 NUTM2E PCDHB10 FXYD3 SCNN1D SAMM50 HIC1 SLC16A8 SIX6 SRCAP SOX18 HJV SPDYE4 HSPB9
PHOX2A ORC6 KCNA7 TRIO ARHGAP21 FSCN2 UCN GATA1 ZMYND12 TBX22 RUMY4 BCL2L13 DRICH1 VXN RASAL3 C1orf105 SLC71A2 SLC37A2 GGTLC3 MLLT6 CD274 KIT PFKFB1 DDR2 CRYGA
P2RY13 KCNK15 NPIPA7 C1QTNF2 TGM3 OR4N2 CTSO CNTN6 TCFL5 METTL14 ZER1 ABRA STBD1 VSIG10L2 SAXO4 XKRX KCTD19 TRIM50 CD226 NSF MYO9B NOBOX CSTL1 DGCR6L TPH1
PRPH P2RX1 FIBIN POSTN LMX1B ATG4A MPL HNF4G LRRC55 LZTFL1 SMYD4 SH2D6 MOGAT1 MS4A7 H4C3 GTSF1 ZNF831 OR2B2 IQCN ACVRL1 CCNO TMEM132E CBY2 MINDY4B ADNP2
GMNC STX11 OR1C1 NHLRC1 NPPA LYPD5 CDK15 TRIM73 TNNI1 PNMA8B HKDC1 BBIP1 GDI2 TMEM179 NOX1 ITIH2 CRIP2 MAS1 FAT3 CTSL IQCF1 SPINK6 FAM186A FNIP1 TSKS
OTX1 ITGB2 CFAP97D2 DGAT2 USP39 LTB4R2 LNX1 RER1 MS4A4E KHDC1L CRYBA1 CLEC9A MYO18B ZDHHC11B LCNL1 JAG2 FNDC9 ZNF337 FCRL5 MGARP ZMAT1 RESP18 SLC22A14 OOSP3 VSIR
BATF2 SLC17A1 FSD2 POP1 TSLIG3B PSORS1C1 FMOD OR52E5 HEATR9 CD33 CHD6 PABPC1L2B ZNF441 CEACAM20 SOX14 CLDN2 KLK11 PCDHA8 LCN15 PSCA FAM107A TEX48 CTNNA2 TUBA3E CCDC30
PHF24 CCDC167 CCDC187
